Experiment: ETS1 SHRNA DU145 HUMAN GSE59020 RNASEQ DOWN
Species: Homo sapiens
Database: ChEA3 benchmark signatures
Content: genes that go down after a single transcription factor is knocked out, knocked down or overexpressed (GEO study)

Genes (186):
MT-ND4, VIM, BLTP2, MYO1E, SHC1, ATP5F1B, YWHAE, NELFCD, RPS25, RPS19, RPS6, VAPA, PKM, IARS1, RPL26, S100A6, MTRNR2L12, NEDD4, ZNF146, RPS29, CCT4, MTRNR2L6, RPL12, ERBIN, MT-CO2,
CBX6, DHFR, MT-CO3, PTMA, GPC1, JTB, KPNB1, MT-ND5, RPL9P8, RPL27A, RPS2P5, NQO1, LMNA, PTBP1, EEF2, RPL23, DPY19L1, PPP2CA, RPLP1, RPL35, RPS18, H2AZ1, HSPA8, KRT80, TFDP1,
SPAG5, SQSTM1, NUTF2, SRXN1, POLDIP2, RNF167, UHRF1, SLC25A21, ANXA1, RPS16, DIAPH1, BAZ1A, GHITM, RPL10A, EIF4G1, GARS1, ITGA3, GAPDH, PSME3, TPX2, TMBIM6, HNRNPA1, ENO1, RPL23AP42, MYBL2,
HNRNPUL1, RPL4, RPS20, PLEKHG4, CAND1, ACTG1, CTNNA1, RPL5, RPL31, ITPK1, EIF5, FMNL1, HSPA5, RPS3, MTHFD2, PTGES3, MTRNR2L10, RPSA, CANX, RPL7L1, VARS1, TPM3, PPY, TOP2A, MXRA7,
TUBB2A, PARP1, MTRNR2L8, SLC1A5, EIF5A, RPL37, NOB1, SLC6A6, ETS1, EHD1, RPS10, FTL, ARHGDIA, MTRNR2L4, SLC22A5, NSD2, PAICS, CNOT1, RPL27, XRCC6, RPS2, PFN1, NGRN, FARSB, AP2B1,
MTRNR2L1, RPL7A, HNRNPAB, B4GALT1, TTLL12, IDS, CFL2, RPS8, SET, LDHB, PIGS, RPS7, FNBP1, RPS15, S100A11, AXL, PA2G4, G6PD, BCL2L1, SRSF9, LGALS1, RRM2, RPL6, CTTN, RPS21,
PSAT1, CDC20, HNRNPA2B1, NUCLEOLIN, P4HB, SACK1A, MT-ATP6, ZBTB38, FADS1, MT-ND2, TUBA1B, DHX9, CORO1C, CAPNS1, RPL14, MOGAT2, RPL36, RPS17, RPL41, RPS27, RPL17, RACK1, RPLP0, UNG, SDC4,
CCT5, PCBP2, EIF4A1, MKI67, IQGAP1, SYNCRIP, RPS27A, MT-CYB, SIGMAR1, HNRNPC, EIF3C
